Organism: Homo sapiens
Source: Enrichr library Table Mining of CRISPR Studies
Set type: hits from tables of published CRISPR screens

Genes (9):
- SOX2 (SRY-box transcription factor 2)
- ZEB1 (zinc finger E-box binding homeobox 1)
- CDH1 (cadherin 1)
- TGFB1 (transforming growth factor beta 1)
- ALDH1A1 (aldehyde dehydrogenase 1 family member A1)
- ZEB2 (zinc finger E-box binding homeobox 2)
- GAPDH (glyceraldehyde-3-phosphate dehydrogenase)
- PTEN (phosphatase and tensin homolog)
- CFAP251 (cilia and flagella associated protein 251)

Gene list: Reaction polymerase chain quantitative primer, PMC6365686 (Table2)
Study: PMC6365686
